Silenced gene: B3GNT8
Species: Homo sapiens
Database: CM4AI KOLF21J CRISPRi Gene Perturbation Atlas, Harmonizome

Up-regulated genes (268):
AACS, ABCB1, ACSM2A, ACTL10, ADAM20, ADGB, ADRA1B, AFF4, AKR1B15, AKR1E2, ALDH3B1, ANGPTL6, ANO8, ANXA1, AP4M1, APEX2, AQP7, ASB4, ASCL5, ASIC3, ATF1, ATP1B4, ATP4A, AVPR1B, BOLA1,
BPIFB4, BRDT, BTC, BTK, BTN1A1, C13orf46, C2orf80, CACNB3, CACNG2, CALHM5, CAPS, CARD9, CATIP, CBFA2T3, CBLB, CCR4, CD160, CD4, CDC16, CDRT4, CEP76, CERKL, CFAP276, CFH, CFHR1,
CLCNKB, CLDN2, CNGA4, COPG1, COQ3, CPB1, CPHXL2, CPN2, CREBBP, CRHBP, CRYBB3, CRYGA, CRYGB, CSAG3, CTSS, CXCR5, CXCR6, CYP1A1, CYP4A11, CYP4B1, CYTL1, DENND2C, DIP2B, DIRAS3, DLX3,
DMRT1, DOC2A, DQX1, DRC5, DRP2, DSG1, DUOX2, DUSP15, EGR3, EIF2S3B, EPGN, ERMN, EXOC2, FABP1, FABP9, FCGR3B, FEZF2, FGD2, FHIP1B, FOXD1, FOXE1, FSHR, GALNT2, GATA4, GCKR,
GCM2, GET3, GH2, GHRH, GLRA3, GLUD2, GPR149, GREM1, GRIA2, GZMA, H1-6, H2BC21, H4C14, HDAC2, HMGA2, HMGB4, HMX3, HNMT, HPGDS, IL18, IL6, IREB2, IRX3, ITGA3, ITGBL1,
KCNE2, KCNE4, KCNT2, KHDC3L, KIF4B, KLF1, KLHL34, KLHL6, LAPTM5, LEMD1, LILRB3, LOC124902436, LOC124906892, LRCOL1, LRP4, LRRC32, LRRC63, LSS, LYVE1, MAEA, MAST1, MEIOSIN, MFAP5, MINAR2, MISP,
MLN, MMP24, MUC6, NANOS3, NMUR2, NOG, NOTCH2NLR, NPFFR1, NUDT21, NXF3, OIT3, OLFM4, OR10AG1, OR13G1, OR2T8, OR4D6, OR56A3, OR5V1, ORAI2, ORC4, OVCH2, PAFAH1B2, PAGE2B, PANX3, PCDHA7,
PCDHA8, PCDHAC2, PCDHGA4, PDYN, PEX26, PGBD5, PHF3, PITX3, PLA2G4F, PLGLB2, PNMA5, PPL, PRAP1, PRSS41, PSMG3, PSORS1C1, PTGER4, PTP4A2, PTPN22, PTPN7, PTPRH, R3HDML, RAB33A, RAB4B, RAMP1,
RAVER1, RBM34, RCVRN, REEP1, RFX6, RLBP1, RMDN3, RNF145, RNF224, SAMD7, SEPTIN14, SERPINA12, SFTA2, SH2D7, SIGLEC1, SLC16A6, SLC25A41, SLC28A2, SLC2A2, SLC35G5, SLC39A5, SLC5A11, SLITRK6, SPAG11B, SPATA25,
SPATS2L, SPDYC, SPIN3, SPINK7, SPRR2A, ST3GAL4, STIP1, SULT2A1, SUN3, SYNGR4, TAS2R10, TAS2R60, TBC1D21, TBC1D2B, TBC1D4, TDRD10, TEDC2, TEKT1, TET2, TEX11, TG, TM4SF20, TMEM82, TMPRSS2, TNFRSF14,
TNFSF8, TREH, UBE2Q1, UPK3B, USP28, VGLL3, VPS13B, WFDC10A, XCR1, XIAP, YARS2, YIPF7, ZAR1, ZCCHC12, ZMYM2, ZNF274, ZNF28, ZNF555
